Gene list: bleomycin DB00290 mouse GSE43695 sample 3106
Species: Mus musculus
Database: Enrichr library Drug Perturbations from GEO
Study: GSE43695
Set type: genes differentially expressed after treatment with a drug or compound
Resource: http://www.ncbi.nlm.nih.gov/geo/

Up-regulated or higher (367):
Aaas, Ackr1, Acod1, Acp5, Adam8, Adamts4, Adgre1, Adgrg5, AF251705, AI607873, Aif1, Akr1b8, Angptl4, Ankrd1, Anln, Anxa8, Aoah, Apobec1, Apoc2, Apol9b, Areg, Arg1, Arhgap11a, Asf1b, Atf3,
AU018091, Aurkb, B3gnt3, B4galt5, BC023105, BC026585, Bcl2a1a, Bcl2a1d, Bcl3, Bdkrb1, Bhlhe40, Bpifa1, Brinp1, Bst2, C1qa, C1qb, C1qc, C3ar1, Ca13, Ccl12, Ccl17, Ccl2, Ccl22, Ccl3, Ccl7,
Ccl8, Ccl9, Ccn1, Ccn4, Ccna2, Ccnb1, Ccnb2, Ccng1, Ccr1, Ccr2, Ccr5, Ccr8, Cd200r1, Cd300lf, Cd68, Cd80, Cd86, Cdk1, Cdkn1a, Cemip, Cenpm, Cep55, Cfb, Cfp, Ch25h,
Chl1, Chsy3, Cip2a, Ckap2, Clca1, Clca2, Cldn4, Clec4d, Clec4e, Clec4n, Clec5a, Clec7a, Cnga2, Col1a1, Col3a1, Col5a2, Col8a1, Coro2a, Cotl1, Coxfa4l3, Cpxm1, Crct1, Csf2rb, Csf2rb2, Ctsd,
Ctsk, Ctss, Cx3cr1, Cxcl10, Cxcl13, Cxcl14, Cxcl17, Cxcl9, Cyp7b1, Cyth4, Dcstamp, Ddias, Ddx60, Dglucy, Dhx58, Disp2, E2f8, Eda2r, Egr1, Egr2, Eif2ak2, Eln, Enc1, Ereg, F13a1,
Fam110d, Fblim1, Fcgr1, Fcgr2b, Fcgr3, Fcgr4, Fcrl2, Fgf2, Fkbp5, Fn1, Folr2, Fscn1, Fst, Gadd45g, Gas2l3, Gatm, Gbp5, Gclc, Rgs16, Gdf15, Gfpt2, Gjb4, Gm10670, Gm12250, Gm3579,
Gm3892, Gm4841, Gm5424, Gna15, Gpnmb, Gpr176, Gpr35, Gpr84, Gtse1, Hal, Has2, Herc6, Hexb, Hmox1, Hpgds, Hsd11b2, Ifi202b, Ifi205, Ifi211, Ifi27l2a, Ifi44, Ifi44l, Ifit1, Ifit3, Igf1,
Ighv1-53, Igkj1, Igkv1-135, Igkv4-91, Igkv9-120, Iigp1b, Il1r2, Il1rn, Il2ra, Il6, Inhba, Irf7, Irgm1, Isg15, Itga5, Itgae, Itgam, Kif2c, Kynu, Lair1, Lgals3, Lgals3bp, Lgmn, Lif, Lilrb4a,
Lilrb4b, LOC100038947, Lox, Ly6g6c, Ly86, Mafb, Map3k6, Mcm6, Medag, Mela, Mest, Milr1, Mki67, Mmp12, Mmp13, Mmp14, Mmp19, Mmp3, Mmp8, Mmrn1, Ms4a4a, Ms4a4c, Ms4a6b, Ms4a6c, Ms4a6d,
Ms4a7, Msr1, Mt1, Mt2, Mthfd2, Mx1, Mx2, Nkx2-9, Nlgn2, Nnmt, Myc, Npl, Nppa, Nxpe4, Nxpe5, Oas1a, Oas2, Oas3, Oasl1, Oasl2, Or5v1b, Orm1, P2ry6, P4ha3, Pappa,
Phlda3, Pianp, Pira2, Pirb, Pla1a, Plac8, Plau, Pld4, Plk1, Ppa1, Ppp1r13l, Prg4, Prr11, Prrg4, Psca, Psrc1, Ptafr, Ptger4, Ptges, Rab3il1, Raet1b, Rap2b, Retnla, Rnase2a, Rsad2,
Rtp4, Runx3, S100a14, S100a4, Saa3, Saa4, Sbno2, Scarb1, Selp, Serpina3f, Serpina3h, Serpina3k, Serpina3m, Serpina3n, Serpinb2, Serpinb9b, Serpine1, Sesn2, Sfn, Sfrp1, Sgo2a, Spp1, Sh2b2, Sh3bp2, Sh3pxd2b,
Siglec1, Slamf9, Slc11a1, Slc15a3, Slc19a2, Gda, Slc37a2, Slc39a14, Slc4a11, Slc7a5, Slc7a8, Slfn1, Slfn4, Slfn8, Snai1, Snord115, Snord116, Socs3, Spi1, Sprr1a, Stat2, Sting1, Syt12, Tap1, Tarm1,
Tbc1d2, Tcirg1, Tex52, Tfpi2, Tgfbi, Tgm1, Thbs1, Timp1, Tlr13, Tlr9, Tm4sf19, Tnc, Tnf, Tnfrsf12a, Tnfrsf1b, Tnfrsf23, Tnfsf18, Tnfsf9, Tnip3, Tpx2, Trem2, Trim29, Tspan4, Tubb6, Ube2c,
Usp18, V165-D-J-C mu, Vav1, Vcan, Vmn1r100, Vmn1r114, Vmn1r132, Vmn1r148, Vmn1r149, Vmn1r151, Vmn1r152, Vmn1r93, Vsig4, Wfdc17, Xaf1, Zbp1, Zfp385a

Down-regulated or lower (233):
Trim12a, Mpped2, Bambi, Epm2a, Glb1l3, Scgb1c1, Igkv19-93, Chad, Colgalt2, Nav2, Apln, Slc38a5, Fgfr2, Fibin, Pla2g2d, Ppp1r14c, Golm2, Lgi3, Gkn3, Fcamr, Aox3, Myh7, Chrdl1, Nckap5, Cst8,
Nrn1, Fabp1, Hmcn1, Igkv8-19, Pigr, Maob, Naaladl2, Tril, Fam124b, Rasgrf2, BC048546, Abi3bp, Igkv4-55, Slco4c1, Vipr2, LOC435333, Ces1e, Npw, Tafa1, Ifi208, Lrp3, Scn7a, Cftr, Erdr1x, Tmeff2,
Glp1r, Slc6a4, Ces1f, D630029K05Rik, Cox8b, Ctse, Igkv5-43, Edn3, Alas2, Lyz1, Met, Bmp2, Aass, Itga8, Hhip, Tspan15, Limch1, Mb, Igkv6-20, Gid4, Myo6, Aldh6a1, Klf15, Pglyrp1, Ptgfr,
Muc5b, Tff2, Irs1, Gstm6, Bmpr1b, Irx2, Acoxl, Fcer2a, Pcolce2, Lypd2, Cstdc2, Tmem100, Mcc, Atp6v1b1, Nrgn, Myct1, Snord61, Ednrb, Aplnr, Tppp3, Nphs2, Inmt, Bmp6, Rtkn2, Slc38a4,
Gulp1, Pof1b, Specc1l, Kdr, Abca17, Tas2r135, Rab6b, Tecrl, Vnn3, Npr3, Pon1, Tmem132d, Lrrc26, Arhgef38, Tspan12, Efnb2, Fgf1, Itprid1, Fgf18, Sema3a, Edil3, Serpina1a, Dpep1, Adra1a, Cyp1a1,
Ppbp, Ccdc85a, Hmgcs2, Veph1, Tinag, Pde8b, Clca1, Tcim, Plce1, S100g, Tst, Ecm2, Vnn1, Bex4, Dapk2, Igfbp6, Syde2, Pcdh12, Kcnj13, Adcy8, Abca5, Rnf144a, Slc4a5, Nr1d1, Mamdc2,
Ear12, Ablim3, Cdkl5, Cavin2, Lrat, Scn3a, Tmt1a3, Ogn, Smarca2, Tbc1d30, Acss1, Ccl28, Hykk, Zfp931, Ear1, Hopx, C1qtnf2, Ltbp4, Pla2g1b, Tmem42, Slc19a3, 9330159F19Rik, Cdh16, Mme, St6galnac3,
Tstd2, Clec14a, Faim2, Rnf186, Ar, Or13p4, Kcna2, Akap5, Bcan, Calcoco1, Aspn, Cnksr2, Rmdn2, Igfbp3, Elf5, Ros1, Cpm, Septin4, Mmp15, Atp7b, Scube2, Tceal1, Ly6i, Phactr1, Atp6v1c2,
Enpep, Stmn2, Cttnbp2, Serpina1b, Ociad2, Vtn, Piezo2, Fgfr4, Ighg3, Muc5ac, Ace2, Ces2g, Itih4, Smad9, Emcn, Tppp, Thbs3, Kcnk2, Hc, Cytl1, Rasgrp3, Cped1, Hilpda, Gmnc, Colq,
Mir568, Nr3c2, Cyp2j9, Elapor1, Gria1, Reps2, Lama3, Kcnj2
